Organism: Homo sapiens
Source: Enrichr library LINCS L1000 Chem Pert Consensus Sigs
Set type: genes differentially expressed after treatment with a drug or compound
Resource: https://maayanlab.cloud/sigcom-lincs/#/Download

Up-regulated or higher (247):
A2M, ABHD2, ACOX1, ACTA1, ACTC1, ACTG2, ADA, ADD3, AHR, AKAP1, AKIRIN1, ALOX5, ANXA10, AOC3, APOC1, APOC3, APOD, ARHGAP32, ATP1A2, B4GALT6, BCHE, BEX1, BHMT, BIRC3, BLM,
BMP4, BST2, C1QL1, C1R, C1S, C3, CA3, CAMK2G, CASQ2, CAV1, CCL2, CCNA2, CCNB1, CD1A, CD93, CDC25A, CDC42, CDCA4, CDH19, CDK1, CDK6, CDKN2C, CES1, CFI, CHEK2,
CHMP4A, CHRDL1, CIB1, CLNS1A, CNN1, COMMD4, COQ8A, CP, CRK, CSGALNACT1, CSPG5, CSRP1, CTSE, CXADR, CYP4B1, DCAF7, DDX21, DES, DIXDC1, DLD, DLL3, DNAJC9, DNMT1, DUSP3, ERBB3,
ETS2, EXO1, FABP5, FADD, FANCI, FERMT1, FHL1, FLNA, FOSL1, FOXA1, FSD1, G0S2, GAL, GBP1, GBP2, GINS1, GPM6B, GPR17, GPRC5A, GRP, GSPT2, GTPBP3, GYG1, HACD1, HBEGF,
HEY1, HK2, HMGCS2, HNRNPM, HOMER1, HPGD, HSD17B2, ICAM1, ID1, ID3, IDH2, IGF1, IL1RAP, IMP3, INHBA, ISOC1, ITM2C, JMJD6, KCNMB1, KDM3A, KHDRBS3, KIF14, KMT2A, LAMA4, LAMB1,
LAMC1, LAP3, LBP, LDB3, LGALS3BP, LMOD1, LPP, MAN1C1, MCAM, ME2, MECOM, MMP16, MPHOSPH8, MPO, MRPS16, MRPS30, MRPS7, MSMB, MT1F, MXRA7, MYBPC1, MYH10, MYOT, NAB1, NAMPT,
NCAM1, NELL2, NES, NGRN, NHERF1, NKX2-2, NKX3-1, NOLC1, NPTXR, NR2F2, NR4A2, NRCAM, NUP85, NUSAP1, OLFM1, OLIG2, OPHN1, ORC1, ORC6, ORM1, OXA1L, OXLD1, PBX1, PDE8B, PFAS,
PHC1, PHKA1, PHLPP1, PIGP, PLA2G2A, PLIN2, PLP1, PMP2, PPIF, PRPS2, PSCA, PTGER4, PTPRZ1, RADX, RAPGEF2, RARRES2, RASL12, RGS13, RNF128, RPS6KA1, RPS6KA3, RRM2, S100B, SCAND1, SCD5,
SCUBE2, SERPINB9, SIM2, SLC15A2, SLC17A7, SLC27A3, SLC2A5, SLC35E3, SLC5A6, SORBS1, SORD, SOX10, SPINK1, SRC, STC2, STOM, STX1A, SULT1A1, SYNM, TAOK3, TCF12, TENT5A, TESC, TF, THYN1,
TMEM223, TNS3, TOPBP1, TRIM14, TRIP6, TSPAN7, TSPAN8, UBE2G2, UBQLN2, USP11, USP9X, UST, VCL, VEGFA, WEE1, WFDC1, XPO7, ZC3HAV1, ZCCHC24, ZMIZ1, ZMYND8, ZNF721

Down-regulated or lower (247):
ACLY ACSL1 ADAM9 ADAMTS1 ALAD AMIGO2 ANKRD36 ANXA4 ARHGAP29 ARHGEF3 ARL6IP5 ATP10D ATP6V1D AUTS2 BBOX1 BECN1 BID BLNK BSG CA12 CALD1 CALML5 CALR CAPG CASP2
CD36 CD44 CDA CDC25B CDH11 CDK19 CITED2 CLEC3B CNN3 CNPY3 COBLL1 COL1A2 COL8A1 COPG1 CRIM1 CRIP1 CST6 CTNNAL1 CTSV CUTA CXCL14 CYBB DAB2 DEFB1 DEGS1
DEPTOR DHCR24 DIP2C DIPK1A DLK1 DNAJB6 DOCK9 DPP4 DPYD DSG1 DSTN DUSP10 EDN1 EHF EIF5A ELF5 EMX2 ENOPH1 EPHX1 EREG ERG28 EXPH5 F3 FBN1 FCHO1
FLG FZD6 GASK1B GDF15 GGPS1 GLO1 GLRX GLUD1 GLUD2 GNA11 GNG11 GOLT1B GPC4 GRB14 GUK1 HBS1L HEBP2 HERPUD1 HMGCS1 HMOX1 HNRNPL HOXB6 HSPA6 IFI27 IFI6
IFNGR1 IMPA2 KDELR3 KIT KLF4 KLHL21 KLK10 KLK6 KRT10 KRT15 KRT16 KRT23 KRT6A KRT6B KRT7 KRT81 LACTB2 LCN2 LGR4 LIMCH1 LIN37 LRRC17 LYN LZTFL1 MAFB
MAP7 MARCKS MAST2 MCOLN1 MDFIC MFAP5 MFSD1 MICA MLF1 MLLT11 MSMO1 MUC16 MUC4 MUC5B MYO1D MYO6 NAV3 NBPF10 NDNF NINJ2 NPC2 NPRL2 NQO1 NR1D2 NUAK1
NUPR1 NUTF2 OPTN OSBPL10 OSBPL3 OSMR PAEP PAPSS2 PARVB PDZK1IP1 PEG10 PENK PER3 PERP PGGHG PI3 PLAAT3 PLAGL1 PLBD1 PLS3 PMM2 PPIC PPL PPM1A PPP3CA
PPP4R3A PROM1 PRPF39 PSMF1 PTX3 QPCT RAB25 RAB2A RAC2 RCAN2 RFX5 RIT1 RNASE6 RORA RPS6KA2 RTN3 S100A10 S100A11 SCEL SCGB2A2 SEC31A SELENOP SEMA3C SERPINB7 SGMS1
SGPP1 SH3BP4 SH3YL1 SHB SHOX2 SLC25A13 SLC39A8 SLC9D1 SMIM7 SNAI2 SPINK2 SPRR1B SPRR2B SQLE SSR3 STAP1 STT3A SYNJ2 TBC1D9 TCL1A TGFA TGFBR2 TLR4 TMOD3 TNFRSF11B
TNFSF4 TOB1 TPM4 TRPS1 TSC22D3 TSPO TUBB2A TUBB2B TWIST1 TWSG1 TXN TXNDC9 TXNIP UFM1 VCAM1 VDR VIM VPS28 WIPI1 WWC3 ZIC1 ZNF185

Gene set: RWJ-21757
